# EPHB2 knockdown 96h HA1E

Organism: Homo sapiens
Source: Enrichr library L1000 Kinase and GPCR Perturbations
Set type: genes differentially expressed after knockdown, knockout, mutation or overexpression of the named gene
Resource: https://clue.io/

Up-regulated or higher (300):
PCDH11X, DKKL1, GUCY2F, WDR76, CARF, TRAPPC6A, ADRA2C, SERTAD3, LCP2, TK2, LY6E, TAF4, PTGS2, SP110, HS3ST1, SOX30, MUC7, PSORS1C1, ENTPD7, LITAF, TNXB, KANSL3, MGC2889, PPP1CA, MSH4,
ZNF227, LHCGR, TULP2, NDUFS6, ARHGAP22, SLC9A5, MOGS, HSD3B1, ADTRP, ACSBG1, KCNJ13, MKKS, RER1, F2RL3, CHRNB4, MRPL4, MBD2, MAML3, PIK3R2, ZSWIM1, VEGFD, SLC41A3, PGK2, OGT, CDH12,
NRG2, GOLGA6A, OCLM, PLPP1, TSHZ2, HNRNPA3P1, LRP2BP, GLRA1, DALRD3, MAGEA3, GM2A, EXOSC5, TMEM186, BBOF1, GSTM1, FERMT1, NDUFB8, H3C6, ZNF804A, RNF25, GBX1, MNDA, ETAA1, RAD51D, EXTL3,
MBD5, TAF1, ARRB2, NDOR1, BZW2, MTFR1, KIF25-AS1, PRM2, METTL25B, GSTM5, LAMB4, MATN3, PSG7, RFXAP, YY2, GH2, ZXDB, MUM1, TMEM151B, SIRT7, PPP1R10, SPINK1, ELAVL3, FAM182A, REPS1,
JOSD1, PARD6B, IQSEC3, SNTB2, SDHAF1, SYT12, ANKS1B, CCT8L2, OBI1, FAM110B, FCAR, WRNIP1, TMEM144, SLC39A9, RBFOX2, TF, KIAA1549L, MAGEB4, PYY, NEU2, MYL12B, CINP, SHARPIN, PIN4, CCNJL,
CEP135, ZNF3, FAM182B, ZNF606, ZBTB6, ACACB, ZBTB22, ARAP3, SARDH, IMPACT, IL21, MMP25, ANKRD53, ACTL7B, VCPIP1, TERT, SIK2, NOL10, PHEX, ACTA2, FKBP6, ZNF551, CCT2, EIF2AK2, PLCH1,
SCG5, HCN4, SPAG8, EDDM3B, RIMS2, PRO2012, PPIAL4A, ADAM15, ITGA9, ADAMTSL2, DNAH6, CAMK1G, CLXN, PDE1B, H4C4, RUNDC3A, RFPL3S, CNTNAP1, FBXL15, CD86, IGSF9B, PLCH2, AIRIM, ATP6V1F, GTPBP1,
MAGEA6, ZIC4, NTSR2, TAS2R14, TMEM209, RNF17, DYRK4, PSKH1, SAMD9, DGCR6L, CFAP46, MRM1, KLF17P1, C2CD2, MAGEA5P, THAP9, MORF4L1, RAP1GAP, MMACHC, HBP1, WFDC8, SEC14L4, SLC67A1-AS, ZBTB3, SPACA1,
OR1F2P, NTRK2, PDAP1, EPS15L1, ZNF207, NYX, LINC00652, ZBTB14, NPR3, AASDHPPT, CLN5, SEC24D, FOXP3, CTNS, SPATA1, ASF1B, FLJ11710, MAPK4, ARK2N, RPUSD2, PDCD6, ZNF324, MAGEA12, GUCA1A, PGLYRP1,
GIT2, MAK, GCM1, ZNF225, KRTAP4-7, CAPN5, SPIDR, MR1, CRYBA4, ZFY, BCL2A1, NR5A1, MYCL, KRTAP5-9, GIMAP4, CNOT4, PHC2, TMSB4Y, LRRC19, DGCR5, SUPT5H, KRTAP1-3, ZER1, ESRRB, NTNG1,
HEXA-AS1, FLJ11292, CIAO1, RAB28, RIPOR2, ARHGAP17, TSPYL2, RLBP1, SPA17, QTGAL, ADAMTS3, ZNF79, KRT35, FAM131A, XRCC3, ZNF586, DENND3, TRPM3, ANKRD11, RMND5A, ADAM7, BTBD3, RAPGEF1, NR2F6, WRAP73,
CD247, MC3R, QKI, CDADC1, ZZEF1, POLR2J4, TFAP2C, PAPOLG, SCNM1, XYLB, LRRC8D, TMED7, ACTL7A, CLUH, CDK5, ADCY10, PSMD9, SLIT3, DYM, PMS2P2, ZFP36L2, RRS1, PDE3A, KNL1, CALCOCO2

Down-regulated or lower (300):
AADAC, ACOXL, ACTG1, ADIPOR1, ALDH1B1, ALDOB, ALG12, ALS2CL, ANKEF1, ANTKMT, APOBEC1, APOC4, AQP6, AREG, ARGLU1, ARHGAP24, ARHGEF10L, ARL5A, ASAP3, ASMT, ASMTL, ATP2C1, ATXN10, AZGP1P1, BAP1,
BCL2L10, BIN1, BLVRA, BMP6, BPGM, BTBD7, BTF3, BTF3P11, CAMKMT, CASKIN2, CCAR2, CCDC134, CCDC144A, CD27, CD72, CDC27, CDH20, CEBPA, CELA2B, CEMP1, CENPI, CHN2, CLIP1, CMA1, COQ3,
CPNE7, CRYGC, CSN2, CSNK2A1, CTPS2, CYB5R3, CYP2A7P1, CYP7A1, CYTH3, DDX47, DLX6, DNAJC6, DOP1B, DOT1L, DPF1, DPH5, DPY19L1, DPY19L1P1, DPYS, DRD3, DRD4, DRICH1, DYNLT1, EAF2, EDAR,
EDN2, EDN3, EGF, EIF4E2, EMC1, ERG28, ESPN, ETV2, EXOSC10, EXOSC7, EYA3, FANCI, FBXO3, FGF6, FGF8, FHL3, FLG, GCGR, GFER, GINS3, GPR68, GRIK4, GTPBP4, HBD, HIPK3,
HMGN2, HNF1A, HOXA3, HOXD12, HOXD9, HPN, HRH3, ICA1, IER3, IFITM3, IFT54, IGHM, IGSF3, IL12B, IL17RA, IL9, INSRR, JPT2, KATNBL1, KBTBD11, KCNJ1, KIF18A, KIF3C, KLKB1, KPNA1,
KPNA5, KRT84, KXD1, LALBA, LBX1, LCN1, LMO1, LMX1B, LOC220077, LOC400084, LONRF3, LOXL2, LRP8, LRRC8E, LRRN2, LTK, MANSC1, MAP4, MAPKAP1, MAPKAPK5-AS1, MEA1, MED15, MGST3, MLEC, MLLT1,
MLYCD, MMD, MMP3, MTMR3, MYBPC3, MYL9, MYO5A, MYO7B, NAA15, NACA, NDUFB7, NIN, NKX2-5, NKX6-1, NOX3, NPHS1, NPPB, NRAP, NUBP2, NUFIP1, NUP88, ONECUT2, PACS1, PACSIN2, PAF1,
PDCD1, PDHX, PDK3, PDLIM5, PDX1, PHAF1, PHF3, PLEKHS1, PMF1, POGLUT1, POLG, POLM, POU2F1, POU2F3, POU3F3, POU4F3, POU6F1, PPARA, PPM1F, PPP1R12B, PPP2R5A, PRCP, PRKN, PRMT2, PRODH2,
PRORP, PRPS1, PTPN21, PYGL, QRICH1, RAB30, RAB3B, RAI2, RAP2C, RASA2, RBM42, RBMS2, RBMX, RFNG, RGS14, RGSL1, RNF10, RNF126P1, RNF8, RPIA, RPL24, RPL32, RPL37, RPL6, RPS23,
RPS27, RPS3A, RPS6KA4, RRH, RXRB, S100A7, SART3, SASH1, SBF1, SCAP, SCN7A, SEMA6A, SLC11A2, SLC22A7, SLC24A1, SLC25A16, SLC30A4, SLC35B1, SLC6A13, SLC75A1, SLITRK5, SNRNP200, SPATA31C2, SREK1, SSX3,
ST20, ST3GAL6, STAT6, STK17A, STK38, STX12, SYDE1, TAAR3P, TADA3, TCL6, TCP1, TEDAR, TEX41, TFEB, TGM4, THPO, TINAGL1, TM9SF2, TMCO1, TMPRSS2, TOR1A, TOR1AIP1, TPT1P8, TRAK1, TREH,
TRMT5, TRPC7, TRPM2, TSC22D2, TTC17, TTC23, TXNRD2, UGT2B4, UIMC1, UQCR10, URB2, UTP6, VCL, VSIG10, WAC, WNT8B, ZFHX4, ZFP36L1, ZNF205, ZNF263, ZNF35, ZNF484, ZNF512B, ZNF638, ZNF783
